TACR1
Homo sapiens, Harmonizome dataset LINCS L1000 CMAP CRISPR Knockout Consensus Signatures

tachykinin receptor 1. This gene belongs to a gene family of tachykinin receptors. These tachykinin receptors are characterized by interactions with G proteins and contain seven hydrophobic transmembrane regions. This gene encodes the receptor for the tachykinin substance P, also referred to as neurokinin 1. The encoded protein is also involved in the mediation of phosphatidylinositol metabolism of substance P. [provided by RefSeq, Sep 2008] (NCBI Entrez Gene Database, 6869)

Link: https://ncbi.nlm.nih.gov/gene/6869
Set type: gene perturbation
Association: gene-gene associations by differential expression of gene A following perturbation of gene B
Measurement: gene expression by L1000 assay

Increased expression (250):
EGR2 SPINK1 THBS1 ADO EVI2A HNMT CXCL8 CXCL2 IFI6 BASP1 SRGN TM4SF1 IFI44L SNAI2 ACTA2 LXN HEPH TSPAN8 SFRP4 ATF3 LPAR1 MDK FN1 MME MSMB
SOX9 DKK1 IFI44 POSTN KCNJ2 CD48 RARRES1 CYP1B1 GPR137B ALCAM RGS4 BTG3 NAV3 AREG ACP5 BAMBI TMC5 PEG10 GPX2 IFI27 MX1 GLIPR1 CXCL10 GRB7 MARCKS
PEX2 RGS1 DACT1 LY96 RPS4Y1 LITAF TOX3 FGF1 CD58 IMPA1 TMEM14B COG7 MAGEA3 ISG15 CCL22 GALC RHOBTB1 MAF NEDD9 HK1 FABP5 DAXX LYPLA1 GOLT1B CPA3
CD86 IKBKE PTGS2 EFHD1 KCNN4 ANXA1 ZEB2 OAT APOBEC3G PTGER4 ARL4A LPXN AKT3 EPS8 PLAU LRRN3 CCRL2 PHLDA2 TBX3 TIMM22 OAS2 PLPPR4 CEMIP CTSS IFIT1
CEP170 PRKCA TRIB2 THBS2 LGALS13 LY86 SLC7A11 IL1B CDC42EP3 CD83 TNFAIP3 RTP4 CD69 SGCE HLA-DQA1 ATP8A1 INHBA SLC38A6 RNF128 PLA2G7 BCAS1 NCF2 SUPV3L1 NEFH LGALS4
DUSP2 AHR AMIGO2 SPP1 TDP2 SNAP25 GNG4 CD52 MRPL40 CYP51A1 NID2 GATM SULT1C2 MOSPD1 CYTH1 IFNGR1 ITGAE MDFIC RTN1 SEMA3C RGS2 RGCC CXCL13 OLFM4 CAST
S100A10 GMPR CMAHP PTP4A1 ANXA4 RPS27L FBLN1 PRPS2 EYA1 NLRP2 STAC CD44 NFATC4 SPOCK1 CD38 SP100 PHLDA1 ABCG2 CNN3 ROBO1 CEP15 TFRC RAI14 ANPEP BEX4
GSTO1 VEGFA FAM171A1 GMFB PLAT CHAC1 CADM1 PTN HPRT1 IRF9 TGFBI CALB1 SGMS1 MAFF PTPRO STX6 HSD11B2 CPQ GREM1 FDX1 CDH17 LIF RELB SLC35A3 MICAL2
IRF4 HEY1 ZFP36L2 UFD1 CHMP5 DLK1 GJA1 HMGN4 PFDN4 GABRP PLPPR1 GPA33 HCRT MCUR1 DNAJC6 PBLD ENTPD1 MMP19 KRT7 SLC29A3 BCL2A1 RMDN1 GCNT3 CCR5 TSPO
MINDY3 PLA2G4A MAPK1IP1L AP2B1 IL1R1 HMGCS2 ACOT7 SNRPG ITGAV BTK CTSK UPP1 BCL10 UCHL1 IFNG CIB1 DOCK10 CLDN8 CGGBP1 PRSS23 SSX1 H2AC6 LSP1 ATP5MJ MAL

Decreased expression (250):
GPX3, DNAJA3, FBXO11, SLPI, MSLN, SERPING1, ESR1, MSX1, IMPA2, AQP3, PPL, RXYLT1, SERPINB4, CXCL14, IGFBP2, NFATC3, FASN, S100A12, LRIG1, SPRR1B, GNAS, STXBP2, SHMT1, RET, HSPB1,
KRT1, INSR, MGRN1, HMGCS1, P4HB, HOXC6, KAZN, TGFB1, COL6A2, POLR2L, KRT6A, OGDH, BCHE, NPTX2, LY6D, HSPB8, CRCT1, RETREG1, GANAB, MMP3, ICMT, RBPMS, MYBL2, SCAND1, FBLN2,
CLCA2, CENPE, RAPSN, THBS4, DSG1, ADCY9, H1-10, C1R, SERPINB3, CDV3, PITX1, APMAP, GRB14, SLC39A6, ZNF750, CST3, ACTN4, LTBP2, GALNT14, U2AF1, ELANE, CASP7, MS4A3, MAFB, RAD23A,
CLEC11A, PTP4A3, FUS, TSPAN13, SPRR2B, PRDX2, MPHOSPH9, FLNA, TNNC1, AFF1, KANK2, CAV1, COL18A1, PPP1R1A, CA3, IRAK1, CALML5, XIC, KRT16, PTBP1, E2F8, LIG1, PFKFB3, CTSV, CYP26B1,
STUB1, PROCR, EPHX1, MYH10, ARG1, TRIM28, TFPI2, PDHX, CCT5, CTBP1, TCERG1, COXFA4L2, SYNE2, PCYOX1, SCGB2A1, MAP3K4, PXDN, CSK, FBXO5, RGS5, CLU, MSL1, HNRNPA3, PRMT1, CARHSP1,
MLXIP, DVL1, REEP1, LPCAT1, TRIM44, NT5DC2, BMP2, ESYT1, NFIC, KLK5, MMP1, SPRR1A, MAST4, CDA, FADS1, RNF130, UBA1, SEC61A1, NUDT9, RAB5IF, DSG3, CDK11A, NUCB1, MMP10, ADAMTSL3,
UBE2S, ANXA6, ASF1B, EEF1A2, MTCL1, DSC2, FBXW7, MYOM2, HYOU1, SMC1A, CLDN1, UBN1, CRYAB, MAPKAPK2, DBN1, NBEAL2, DES, DHCR7, IVL, ADA, PYGL, NCOR2, FGFR1, ZC3HAV1, PTCH1,
PTPN13, SCRIB, RASGRP2, ALDH8A1, COQ8A, GYS1, PIEZO1, ASCL1, CDC25A, PDZK1, KIF23, TNFRSF1A, TBC1D16, NSD2, TNS1, NSG1, PCSK1, NCOA6, HAMP, FMO3, KPNB1, PLTP, AURKB, TMPRSS11E, KRT2,
SLC39A8, ZMYND8, KBTBD11, TOP1, PLAAT1, AKT1, UBE2G2, PGAM1, KLK7, NCAPG2, CSPG4, HRAS, NQO2, SCEL, HOOK2, DUS1L, RYR1, ATP5F1D, GLG1, NRN1, HS2ST1, DNMT1, SUSD5, KLC1, HSPA4L,
TNNT1, SPC25, LY6E, PFAS, CALCB, ERBB3, HTATSF1, RHCG, HDAC6, RIPK4, HSPB3, RARRES2, MUC1, ACADVL, MBL2, ENPEP, AKR1B1, AACS, HELLS, SAE1, PCBP2, TUBA4A, TLE2, CAD, TIMELESS
